Set: BRD-K30842998
Species: Homo sapiens
Database: Harmonizome dataset LINCS L1000 CMAP Chemical Perturbation Consensus Signatures
Set type: small molecule perturbation
Association: gene-small molecule associations by differential expression of gene following small molecule perturbation
Measurement: gene expression by L1000 assay

Increased expression (66):
STAT5B, MAP4K4, SLC35B1, XIC, PSMD9, CISH, NGRN, H3-3B, HYAL1, PCDH17, COL5A3, APOL6, CD244, RPL19, DUOX2, TMEM53, CD8A, NOTCH3, TXNDC9, EXT2, P3H1, PTRH2, SFT2D2, ROPN1B, ZNF710,
ELOVL1, PLIN3, SERPINI1, LNPEP, CASP7, CDC20, DDX5, ADAM12, HPGD, RIPK1, NUP107, SLC7A9, NDFIP1, EPB41, NFE2, COXFA4L2, DYNC1I2, SLC10A2, OR6A2, FXYD3, MYO15B, ZNF668, GPATCH2L, TRIM21, RNF123,
CNR2, RPL37, HYAL2, TBC1D1, ITPKC, RBMY2FP, DDX39A, TNN, CCN5, PHKA2, ITGA10, TRIM15, RDH5, IZUMO4, PYGM, SLC6A16

Decreased expression (68):
THAP11, MRPS2, BRINP2, RPS4Y1, RAB11FIP2, VSIG4, TUBBP5, PPP1R26, CLSTN2, MAMLD1, EDF1, MAPK13, HECW1, LHX2, SATB2, PRKAR2B, CYBB, BRD3OS, ATP2C2, OXA1L, PLCB3, FMNL1, CD163, OLFM1, PPP6C,
CDK9, CRMP1, RGS1, ASTN2, PSMB7, CACNG3, SAMHD1, SLITRK2, ATP5IF1, CCDC181, SPR, OTULINL, ANOS1, CADPS2, SFRP5, UQCRB, GRIA3, CACNA1D, TOX3, ITGA2B, ZFP30, RAP2C, TMEM268, PRKAA2, CREBL2,
MSI1, FGF13, GPR45, CDC42, EIF1AY, PIM2, CLC, KIF1C, SLC39A8, MYO7A, FLRT2, NRXN1, PTPRO, PKP2, ZDHHC7, PDCL, STOM, WWP1
